Bisphenol A-610 mg/kg in Corn Oil-Rat-Liver-5d
Rattus norvegicus, Enrichr library DrugMatrix

Set type: genes differentially expressed in rat or human cells and tissues after a compound
Resource: https://ntp.niehs.nih.gov/drugmatrix/

Up-regulated or higher (318):
Csad, Cebpa, Gck, Akr1d1, Akr7a3, Fdft1, Idi1, Adi1, Sod1, C5h1orf50, Ndufs2, Pigr, Pfdn5, Vps29, Cp, Npm1, Itih3, Adh1c, Psmb7, Crot, Lcat, Nudt4, Fgb, Tars1, Mrps25,
Fbxo9, Tsc22d3, Cyp2c11, Farsb, Rcl1, Churc1, Mbl1, Rps3a, Hibadh, Tprg1l, Ndufb8, Cyp51, Aadat, Upb1, Bzw1, Mrps33, Serpina3n, Sc5d, Psmb2, Tat, Cd302, Nme1, Slc25a30, Fam162a, Gadd45gip1,
Cyp3a18, Gstm1, Gsta3, Srsf5, Slco1a1, Rexo2, Rpl29, Acp3, Hhex, Rheb, Ang, Psmd6, Cyp2c22, Sult1b1, Pold4, Cyp2a2, Mrpl17, Mtch2, Rpl35a, Fabp1, Prdx4, C1s, Atp6v0b, Rbis, Acox2, Nme2,
Rnf139, Sdf2l1, Alb, Herpud1, Eif2s2, Mfsd2a, Dnajc12, Msmo1, Pgrmc1, SULT1C1, Gchfr, Luc7l2, Plg, Clpx, Ctsc, Grhpr, Gjb1, Grpel1, Mrpl27, Rcbtb2, Ebpl, Hao2, Clu, Mpc1, Dstn,
LOC366772, C5l1, Cth, Proc, Ndufb11, Cyb5a, Lamtor4, Reep6, Cdo1, Ptgds, Lrp11, Tmbim6, Amacr, Tmt1a, Atp5po, Pdia4, Hacl1, Cela1, Nipsnap1, Mrpl53, Inmt, Hadh, Pemt, Cyp2j3, Tpt1,
Manf, Slc10a1, Sar1b, LOC120102456, Higd2a, Gclm, Bet1, Ndfip1, Ugdh, Gch1, As3mt, Rarres2, Ephx1, Nsdhl, Cd14, Nipsnap3a, Orm1, Auh, Tmem223, Rnase4, Rps10, Selenow, Apoe, Emc3, Rpl39,
Rdh7, Atp6v1f, Slc16a1, Gnpnat1, RGD1565157, Gsr, Fabp7, Bsg, Comt, Lamtor2, Tmed2, Rida, Tmem218, Pcyt2, Hnrnpk, Cyp3a23-3a1, Cmbl, Smim14, Mdfic, Rnls, Creg1, Pbld1, Ndufb7, Insig2, Hsd3b7,
Src, Tbca, Hspe1, Icam1, Epcam, Sccpdh, Lurap1l, Acss2, Hikeshi, Ei24, Cox7a2l, Tsku, Tmem205, Ccs, Baat, Fmo1, Rps20, Cpt1a, Dio1, Fkbp11, Tnfaip1, Ndufb5, Btf3, Lgals8, Mif,
Rpsa, Stard10, Enpp2, Pabir1, G6pc1, Atp5pb, Dnajc3, Psma1, Glyatl2, Timm13, Asgr1, Gtf2h5, Nr1h4, Cops9, Pon2, Decr1, Socs2, Chka, Ces1c, Pon1, Ccl22, Rpl12, Apoa2, Hmgcs1, Hnrnpf,
Pfkfb1, Abhd14b, Trappc6a, Apoa5, Bcas2, Kynu, Vmp1, Gsta2, Aldh6a1, Psma6, Spp2, Hmgcr, Gdi2, Atp6v1c1, Tmem97, Selenof, Zfp354a, Lypla1, LOC302085, Ndufs7, Cideb, Sod2, Masp2, Agt, P4hb,
Enc1, Kmo, Zfyve21, Timm8a1, Ppp1ca, Gc, Depp1, Mcee, Stradb, Apoa1, Rpl32, Isyna1, Retsat, Rps17, Gstt3, Ces1e, Rps19, Selenop, C2, Ugt2b15, Hoga1, Fetub, Cmpk1, Prdx1, C4bpa,
Sub1, Csde1, Sdhd, Tmem183a, Stmp1, Serpina7, Ppp2r1b, Ube2r2, Psmd3, Tm4sf4, Echs1, Mrps18b, Mat1a, Nrep, Pgrmc2, UGT1A6, Nupr1, Serpina3m, Psma2, Timm23, Lrpprc, Cisd1, Pck1, Cfi, Gabarap,
Sult1e1, Mvd, Pdcd6ip, Cycs, Erp29, HSD3B, Ebp, Spcs3, Fmo3, Maf1, Crem, Selenoi, Nit2, Atp5f1d, Timm21, Cdc42, Ugp2

Down-regulated or lower (282):
Abcb11, Abcb6, Abcc6, Abi1, Acaa1b, Acaa2, Acadl, Acadm, Acads, Acadvl, Acp2, Acsl1, Acy1, Adipor2, Adora3, Adra2b, Adtrp, Ahcy, Akr1a1, Akr1c14, Alad, Alas2, Alcam, Anp32e, Anxa1,
Apoc1, Arap1, Asic3, Aspg, Atf3, Atp1b1, Atp2b1, Atp5mc1, Atp5mc2, Atp5mc3, Avpr1a, Babam2, Bnip3l, Btg2, C13h1orf115, C1qc, C3, C4bpb, Ca3, Canx, Capn15, Cavin3, Ccdc47, Ccl6, Cd74,
Cdh1, Cdh17, Clk4, Copa, Cops4, Cops6, Cpb2, Cpn1, Csrp1, Cul3, Cxxc5, Cyp17a1, Cyp1a2, Cyp2c6, Cyp2e1, Cyp2f4, Cyp4f6, Cyp7a1, Dab2ip, Dapk1, Ddc, Dgat2, Dnajc15, Dnase1l3, Uox,
Dnpep, Dpp4, Dpyd, Dpys, Dusp2, Echdc2, Eef2, Ehhadh, Eif2s1, Eif5b-ps1, Ephx2, F5, Faap24, Fads1, Fads2, Fahd2a, Fam120a, Fasn, Fbxo7, Fbxw5, Fcna, Flna, Ftcd, Fth1, Furin,
G0s2, Gamt, Gbe1, Ghdc, Glod5, Gnmt, Gpat4, Gusb, Haao, Hadhb, Hal, Hmga2, Hmgb2, Hmgn1, Hp, Hrg, Hsd17b2, Hsd17b6, Hspa5, Hspa8, Ibsp, Ier2, Inhbe, Itih4, Jade1,
Katnbl1, Kcna2, Khk, Pnp, Lamp1, Laptm4b, Ldha, Ldhal1, Lhpp, Lman1, LOC100125365, LOC120101643, Lrp1, Macrod1, Macroh2a1, Mag, Maob, Map2k5, Marchf6, Mdh2, Med1, Mesd, Mgat4b, Mgst1, Mlycd,
Mogs, Mpp1, Mrfap1, Mrpl15, Mrps5, Mtarc2, Myd88, Myh9, Napa, Ndufb10, Nfe2l2, Nit1, Nlgn2, Nnt, Notch2, Nptxr, Nsun2, Oaf, Osgin1, Pah, Papss2, Pdia3, Pecr, Perp, Pgap6,
Pgk1, Phb2, Pitpnb, Pklr, Plaat3, Plac8, Plcg1, Plk2, Pmpca, Popdc2, Ppp1r3c, Prg2, Prkd3, Prlr, Prodh2, Prph, Psma4, Psmb3, Psmc2, Psmd4, Psme1, Psmg1, Pts, Pttg1ip, Rab11a,
Rab17, Rab29, Rai14, Rbm10, Rbm8a, Reln, RGD1561181, RGD1564906, RGD1565889, Rnaset2, Rnf10, Rpl10, Rpl10a, Rpl23, Rpl6, Rps15, Rps6, Rrbp1, Rrp7a, RT1-Da, S100a9, Samm50, Sars1, Scarb1, Sdhb,
Sds, Sec23b, Serp1, Serpina3c, Serpind1, Serping1, Serpini2, Sert1, Sf3b2, Shmt2, Slc22a18, Slc22a7, Slc25a25, Slc39a8, Slco2b1, Slpi, Smad5, Sparc, Sptbn1, Sqor, Srd5a1, Srsf11, St3gal6, Stac3, Stat2,
Stk10, Stmn1, Sult2a1, Sumo3, Tacr1, Tcp1, Tln1, Tln2, Tm9sf2, Tmcc2, Tmem14c, Tmpo, Tollip, Trim27, Tsc22d1, Tst, Tubb4b, Txn1, Tyrobp, Urah, Urod, Uso1, Vkorc1, Vps51, Vtn,
Wbp1l, Wfdc2, Xpo7, Zdhhc16, Zfand6, Zfp260, Zfp36l1
